# CRCGN016_MCF10A.WT.HP_24H:H16

Organism: Homo sapiens
Source: Harmonizome dataset Carcinogenome Chemical Perturbation Carcinogenicity Signatures
Set type: small molecule perturbation
Association: gene-small molecule perturbation associations by differential expression of gene following small molecule perturbation
Measurement: gene expression by L1000 assay

tert-butylhydroquinone 100.97 um perturbation at 24 h in MCF10A.WT.HP (Carcinogenome)

Increased expression (37):
- TXNRD1 (thioredoxin reductase 1)
- AGR2 (anterior gradient 2, protein disulphide isomerase family member)
- ABCB6 (ATP binding cassette subfamily B member 6 (LAN blood group))
- UGDH (UDP-glucose 6-dehydrogenase)
- GCLM (glutamate-cysteine ligase modifier subunit)
- HMOX1 (heme oxygenase 1)
- IGFBP3 (insulin like growth factor binding protein 3)
- CBR3 (carbonyl reductase 3)
- GLRX (glutaredoxin)
- CTSL (cathepsin L)
- NQO1 (NAD(P)H quinone dehydrogenase 1)
- SQSTM1 (sequestosome 1)
- AGL (amylo-alpha-1,6-glucosidase and 4-alpha-glucanotransferase)
- GSR (glutathione-disulfide reductase)
- SLC35A3 (solute carrier family 35 member A3)
- TSKU (tsukushi, small leucine rich proteoglycan)
- VGLL4 (vestigial like family member 4)
- ABCC2 (ATP binding cassette subfamily C member 2)
- ALDH3A1 (aldehyde dehydrogenase 3 family member A1)
- KEAP1 (kelch like ECH associated protein 1)
- PIR (pirin)
- TRIM16 (tripartite motif containing 16)
- SERPINE1 (serpin family E member 1)
- ABHD4 (abhydrolase domain containing 4, N-acyl phospholipase B)
- RPP38 (ribonuclease P/MRP subunit p38)
- MLLT11 (MLLT11 transcription factor 7 cofactor)
- IKBKE (inhibitor of nuclear factor kappa B kinase subunit epsilon)
- CES1 (carboxylesterase 1)
- OLFML2B (olfactomedin like 2B)
- GCLC (glutamate-cysteine ligase catalytic subunit)
- ARHGEF6 (Rac/Cdc42 guanine nucleotide exchange factor 6)
- CABYR (calcium binding tyrosine phosphorylation regulated)
- HLA-DMA (major histocompatibility complex, class II, DM alpha)
- ADH7 (alcohol dehydrogenase 7 (class IV), mu or sigma polypeptide)
- TMEM248 (transmembrane protein 248)
- CENPE (centromere protein E)
- PCDHB16 (protocadherin beta 16)

Decreased expression (28):
KRT14, CRK, TXNDC9, PRPF4, PIK3C2B, TMEM115, SGK1, NISCH, PCSK1N, BPHL, PIK3R2, ACAA1, IFRD2, BCKDK, SLC12A9, NOTCH1, DCAF10, S100A4, ST6GALNAC2, RAB17, RAB3A, PLCB3, SLC27A3, SOSTDC1, TMBIM4,
APEH, LAMP3, KAT2A
